PPARG KO MOUSE GSE24292 CREEDSID GENE 3012
Mus musculus, Enrichr library TF Perturbations Followed by Expression

Study: GSE24292
Set type: genes differentially expressed after knockdown, knockout, mutation or overexpression of the named gene
Resource: http://www.ncbi.nlm.nih.gov/geo/

Up-regulated or higher (272):
Pdgfa Myadm Naxe Anxa5 Bhlhe40 Tpm1 SAA3P Naca Atp6v0c Hint1 Degs1 Tnfaip8 Hk1 Ndufb11 Tyrobp Rps28 Lgmn Tpi1 Rpl37a Plp2 Cdk18 Rpl41 C3ar1 Ostf1 Septin7
Eef2 Coro1c Hexa Vps35 Plk2 Ywhah Rplp0 Rhoc Rpl7 Lmo2 Adam8 Dio2 Ppp1r18 C1qc Dhrs1 Comt Dap Basp1 Tec Npy Gstm1 Plk3 Anxa1 Epn1 Rps6
Nherf1 Cd5l Rps2 Nfe2l2 Atp6ap1 Rpl10 Syngr1 Polr2k Ctsk Tnfsf12 Glmp Ptma H3f3a Atp6v1g1 Slc66a2 Cd68 Grn Leprot Trpv2 C5ar1 Anxa2 Rpl19 Ap3s1 Cd63 Tmem176b
Slc25a4 Azin1 Sh3bgrl Elob Itgb5 Folr2 Igf1 Morf4l2 Ramac Rpl6 Il1rn Erh Lamtor1 Sprr2e Ctsl Rpl22l1 Snx1 Atg12 Rps5 Cd24a Rnh1 Cdca7l Gpr137b Ptms Sat1
Man2b1 Rpl8 Mmp12 Atp6v1c1 Ctss C1qa Cd48 Map1lc3b Ppp2r1a Crip1 Myl12a Ckb Sprr1b Cyb5r3 Tcirg1 Rpl7a Daglb LILRB1 Anpep Mpp1 Gabarap Rpl13 Atox1 Tfrc S100a1
Blnk Mrc1 Il7r Spp1 Ifi27 Laptm5 Rac2 Emp1 Cdk4 Atp6v1d Cfl1 Pstpip1 Ahnak Serpinh1 Smpdl3a Tceal9 Sec61g Pkm Rps3 Rps19 Tuba1a Snx3 Rps27a Ugt1a10 Sptssa
Uqcrh Il10rb Arg1 Anxa3 Rnasek Rtn4 Cd14 Htra1 S100a6 Msmo1 Evi2a Itgb7 Lgals1 Tom1 Rin2 Eef1a1 Cst3 Sem1 Nsa2 Dpp7 Rplp1 Cxcl13 Naglu Hmgn1 Cebpa
Mmp8 Rps26 Atp6v0d1 Akt1 Apobec1 Rps15a Lmna Dcn Calm2 Rpl3 Ctsd Slc66a3 Fabp5 Cd53 Col1a2 Atp6v0e Arhgdia Snrpb Sqle Gnpda1 Prkar1a Lta4h Actg1 Arpc4 Rps7
Cd9 Gng10 Fam20c Gusb Tpm4 Rpl34 Adss1 Cfp Fdps Tgfb1 Rab7 Tuba1c Fdft1 Apoe Lat2 H2ac6 Rps10 Mcm3 Aldh2 Mcfd2 Pld4 Fermt3 Dnaaf10 Capns1 Tpt1
Ctnnb1 Tes Dbi Cd93 Lsp1 Tcn2 Rpl36 Ctsa Atp6v0b Smim14 Cdkn1c Hsd17b11 S100a4 Rpl37 Rps6ka2 Rhob Rps23 Ctsb Mid1ip1 Tmsb4x Idi1 Rpl28 Rnf13 Gnas Tmem14c
Rpl23a Clic1 Rpl5 Rsu1 Emp3 Itm2b Rbm3 Cstb Pgam1 Lgals3 Dusp1 Jtb Slc25a39 Rpl21 Nptn Wsb2 Ccl3 Trappc1 Psmd8 Dnmt3a Atp6v1a Rack1

Down-regulated or lower (257):
Aars1, Abcc5, Abhd16a, Aco2, Acod1, Acp5, Acsl1, Actb, Adgre1, Agtrap, Ahcyl1, Akr1a1, Alas1, Anapc5, Anxa4, Aoah, App, Arf1, Arhgdib, Arl6ip1, Asns, Atf4, Atp1b3, B2m, Bcap31,
Bltp3a, Btg1, C12ORF57, C3, Capn1, Capzb, Casp1, Ccl2, Ccl5, Cd302, Cd52, Cd74, Cebpb, Chchd10, Chd4, Clcn7, Clec4e, Clic4, Cmtm7, Cnn3, Copb2, Cox17, Cpt1a, Creg1, Csf1r,
Csf2rb, Cst7, Ctsc, Ctsh, Ctsz, Cxcl9, Cyba, Cybb, Daxx, Dck, Ddit3, Dync1h1, Egr2, Eif1, Eif3c, Eng, Entpd1, Ero1a, Esyt1, F10, F7, Fam120a, Fgl2, Fpr2, Fth1,
Gbp2, Gbp3, Gbp7, Gclm, GGTA1P, Ghitm, Glipr2, Gorasp2, Gpd2, Grina, Gtpbp2, Hadhb, Hck, Hcls1, Hif1a, Hmox1, Hp, Hpcal1, Hsp90ab1, Hspa5, Hspa9, Icam1, Ifi211, Ifi30, Ifi35,
Ifih1, Ifit1, Ifit2, Ifit3, Ifitm3, Igf2bp2, Igkj1, Il15ra, Il18bp, Il1a, Inhba, Inpp5b, Irf1, Irf5, Irf7, Irf8, Irgm1, Itgal, Itpk1, Jak1, Klf6, Krtcap2, Larp1, Lcp2, Ldha,
Lgals3bp, Lgals9, Lipa, Lmo4, Lpl, Lrrc59, Lrrc8c, Ly6e, Ly75, Macf1, Man2a1, Marchf5, Mertk, Mmp14, Mpeg1, Msrb1, MT2A, Mthfs, Myl12b, Myo1f, Nampt, Ncf1, Necap2, Nfe2l1, Nfkb1,
Nfkbia, Nomo1, Npc1, Npc2, Nup62, Nupr1, Ogfr, Pabpc1, Pgd, Pim1, Pla2g7, Plaur, Plekha1, Plin2, Plpp1, Plpp3, Pml, Pnp, Polr2g, Pomp, Prdx1, Prdx5, Prdx6, Procr, Psat1,
Psma2, Psma3, Psma4, Psma5, Psma7, Psmb10, Psmb3, Psmb8, Psmb9, Psmc2, Psmd7, Psme1, Psme2, Ptges, Ptgr1, Ptpn1, Ptpn6, Ralbp1, Ralgds, Ran, Rars1, Rasa4, Rela, Rnf10, Rnf19b,
Rps11, Rps6ka4, Rrbp1, Rsad2, Rtf2, S100a8, Samhd1, Sec23b, Septin9, Serpinb9, Sf3b5, Sgpl1, Shisa5, Sirpa, Skap2, Slc11a1, Slc31a1, Slc35b1, Slc3a2, Slc48a1, Slc7a2, Snhg6, Snx10, Socs1, Socs3,
Sod2, Ssr3, St3gal5, Stat1, Stat3, Stx2, Syngr2, Tagln2, Tap1, Tap2, Tapbp, Tax1bp1, Tcea1, Tgfbi, Tmod3, Tnfaip2, Tnfrsf1b, Trafd1, Trim21, Tspo, Tuba1b, Twsg1, Uba7, Ubb, Ube2l6,
Ubr4, Uqcrq, Usp18, Vasp, Vav1, Wars1, Znfx1
